Set: BRD-K84421793_-666_MCF7_24.0_h_10.0_um
Species: Homo sapiens
Database: Harmonizome dataset LINCS L1000 CMAP Signatures of Differentially Expressed Genes for Small Molecules
Set type: small molecule perturbation
Association: gene-small molecule associations by differential expression of gene following small molecule perturbation
Measurement: gene expression by L1000 assay

Increased expression (26):
1060P11.3 ACTA1 ASNS CCN2 CHAC1 DACH1 DDIT4 DPYSL3 F13A1 HMOX1 KLF5 MGP OGT PHGDH PRUNE2 PSAT1 PTX3 PXDN S100A8 S100P SH3YL1 SLC7A11 SULF1 TPSAB1 TSC22D3
VAT1

Decreased expression (8):
- CPE (carboxypeptidase E)
- EIF5A (eukaryotic translation initiation factor 5A)
- H2AZ2 (H2A.Z variant histone 2)
- HLA-DQA1 (major histocompatibility complex, class II, DQ alpha 1)
- HLF (HLF transcription factor, PAR bZIP family member)
- IGHM (immunoglobulin heavy constant mu)
- IGL (immunoglobulin lambda locus)
- KIF2C (kinesin family member 2C)
